Gene list: Palbociclib
Species: Homo sapiens
Database: Enrichr library LINCS L1000 Chem Pert Consensus Sigs
Set type: genes differentially expressed after treatment with a drug or compound
Resource: https://maayanlab.cloud/sigcom-lincs/#/Download

Up-regulated or higher (246):
ABCC3, LAMB3, NME3, KRT7, SERPINB1, STN1, YPEL5, MMP7, S100A4, LPXN, ITGA3, UCHL3, GALNT7, SERPINE2, LIPA, RDH11, ME1, LAMC2, DUSP3, SERPINB6, XAF1, NOP16, ELOVL6, TBX3, IFIT1,
CP, ACAA1, CCL20, TNFAIP2, SCARB1, CCND1, ZNF593, COA4, AKR1C2, IGF1, RABAC1, ICAM3, LAMB1, PLSCR3, IDH1, GPX2, LGALS3BP, CNDP2, CD52, MSRB2, LPIN1, MAF, MX1, IL1A, TM2D1,
RIOX2, ATR, ZNF512B, FAM162A, INPP4B, DHCR24, SLC30A1, AMACR, SEC14L2, STEAP1, ITGAV, SLC12A2, TM4SF1, MSMO1, CXCL11, RHOC, SEMA3C, TFB2M, ADIRF, ADAMTS1, CTSC, VEGFC, WFDC2, DUSP4, CCL2,
FERMT1, TGM2, HSD17B12, CFI, SLC2A6, PTGIS, BST2, GSPT2, EIF4G3, BLCAP, IFI44L, ACACA, ZNF91, CHRDL1, FILIP1L, TNFRSF12A, ISG20, AKR1C3, VCAN, PRNP, G0S2, PLAT, GSAP, IL1B, MX2,
DUSP6, PTRH2, MRPS30, GLIPR1, NACC2, TSPYL1, MVP, PYCARD, TRAPPC3, GSTM3, COL4A5, LTBR, TGFBI, PON2, AGR2, IFITM1, ALDH1A1, SPON1, TIMP1, SP110, MLLT11, TST, TRIM22, SLC44A4, INHBA,
LRP10, YIF1A, VWA8, TACSTD2, ZMPSTE24, CX3CR1, OSMR, SOX9, CFB, SRPRB, C3, GSTK1, AMIGO2, PRKCZ, IFI27, MOCOS, TOX3, GALNT2, SPATA20, ASS1, ARL6IP5, LAMA3, PMEPA1, FIS1, GPX1,
PRDX2, PRSS3, KRT19, AKR1C1, UROD, FBN2, NPY1R, SORD, MXRA5, C1RL, SCO2, PYCR1, ASPH, F2RL1, PPIC, NIPSNAP1, ATP7B, CTSE, WDR45, ZBED2, PHLDA2, LIPG, DCBLD2, LDOC1, LYRM4,
DNAJB9, ELK3, ARHGAP29, BHLHE41, REXO2, FGG, POLD4, HMGCS1, TSC22D1, DIMT1, TXNDC9, AMPD2, LXN, TFF1, FKBP14, CFH, APOL1, GLRX, MAGED1, PLAAT4, SLC67A1, TIMM17A, TSLIG3A, MFSD1, TAP1,
CAP2, CXCL13, IL32, SPP1, DNAJC12, MICAL2, TMEM43, SRPX, ETNK1, KDELR3, ANXA10, TNFRSF10B, RPP40, PLA2G2A, CHPF2, AREG, NME4, S100A11, FKBP11, OSBPL10, FLRT3, IFI44, TMEM50B, NME1, OAS1,
SEL1L3, OAS2, CXCL10, IDS, RUNX1, MYC, RFX5, GSTT1, NIT2, KRT8, EHD3, FUT8, TSPAN1, ABAT, ISG15, BAG2, KRT18, RARRES1, RBP4, TCIM, L1CAM

Down-regulated or lower (246):
ACYP1, ADM, ANP32B, ANP32E, APOBEC3B, ARHGAP11A, ARHGAP19, ARL6IP1, ASF1B, ASPM, ATAD2, ATF3, AURKA, AURKB, AUTS2, BARD1, BIRC5, BLM, BORA, BPI, BRCA1, BRD8, BRIP1, BTG3, BUB1,
BUB1B, CAMP, CARHSP1, CBX5, CCNA2, CCNB1, CCNB2, CCNE2, CCNF, CCP110, CDC20, CDC25A, CDC25B, CDC25C, CDC45, CDC6, CDC7, CDCA3, CDCA4, CDCA8, CDK1, CDK2, CDKN1B, CDKN2C, CDKN3,
CDT1, CEACAM8, CENPA, CENPE, CENPF, CENPM, CENPN, CENPU, CEP55, CHAF1A, CHAF1B, CHEK1, CIT, CKAP2, CKS1B, CKS2, CRISP3, CSRP2, CXCL12, DBF4, DCK, DDB2, DEFA4, DEK, DEPDC1,
DHFR, DLGAP5, DNA2, DNAJC9, DONSON, DSCC1, DTL, E2F8, ECT2, ELANE, EMP2, EPHX1, ESPL1, EXO1, EZH2, FAM111A, FANCA, FANCG, FANCI, FBXO5, FEN1, FGFR3, FOXM1, FOXN3, FUS,
GGH, GINS1, GINS2, GINS3, GMNN, GPNMB, GPSM2, GTSE1, GUSB, HAUS4, HELLS, HERC5, HIRIP3, HJURP, HMGB1, HMGB2, HMGB3, HMGN2, HMMR, HSPA2, IDH2, IGFBP5, IMPA2, KIF11, KIF14,
KIF15, KIF18A, KIF18B, KIF20A, KIF20B, KIF22, KIF23, KIF4A, KIFC1, KNTC1, KPNA2, LAMP3, LBR, LIG1, LMNB1, LMNB2, MAD2L1, MCM10, MCM2, MCM4, MCM5, MCM6, MCM7, MDC1, MELK,
MKI67, MSH2, MYBL1, MYBL2, NASP, NCAPD2, NCAPG, NCAPG2, NCAPH, NDC80, NEIL3, NEK2, NEMP1, NMU, NSD2, NUCKS1, NUDT1, NUSAP1, OIP5, PARP2, PARPBP, PBK, PCLAF, PCNA, PHGDH,
PIMREG, PKMYT1, PLK1, PLK4, POLA2, POLD1, POLE, POLE2, PRC1, PRG2, PRIM1, PRIM2, PSIP1, PSMC3IP, PSRC1, PTTG1, RACGAP1, RAD21, RAD51, RAD51AP1, RAD54B, RAD54L, RFC2, RFC3, RFC4,
RFC5, RFWD3, RMI1, RNASEH2A, RPA3, RPS6KA5, RRM1, RRM2, SAP30, SHCBP1, SKA1, SMC2, SMC3, SMC4, SPAG5, SPC25, SPDL1, STIL, STMN1, SYNE2, TACC3, TAF5, TBC1D31, TEX30, TIMELESS,
TK1, TMEM106C, TMPO, TMSB15A, TMT1A, TOP2A, TPX2, TRIP13, TRMT5, TROAP, TTK, TUBB4B, TYMS, UBE2C, UBE2S, UBR7, USP1, WDR76, WEE1, YKT6, ZWINT
